Gene set: Trypanosoma cruzi_mouse_skin_GSE13522_microbe:247
Species: Mus musculus
Database: Enrichr library Microbe Perturbations from GEO
Study: GSE13522
Set type: genes differentially expressed after infection
Resource: http://www.ncbi.nlm.nih.gov/geo/

Up-regulated or higher (210):
Ntmt1, C4b, Rps7, Actn3, Mmp2, Erdr1x, 1200015M12Rik, Calr, Pon1, Srsf5, Gm4354, Mrc1, Pvalb, Eno3, Eef1a1, Rps4x, Gm10221, Lgals3bp, Rpl8, Clec10a, Ca3, Hmgb1, Scara5, Gbp7, Dsg1a,
H2-D1, Tcap, Rps14, Gm5805, H2-Ea, Calm4, Ctsb, Lgmn, Plac8, Tnnc2, Sparc, Dmkn, Gnb2, Psap, Hbb-b1, Myh2, C1qc, Eif5a, Parp12, Tpt1, Krt77, Ifi27l2a, Ftl1, Trf, Ppp1ca,
Tnni2, Tgtp1, Ly6a, Ccl6, Pkm, Grn, BC094435, Lamp1, Gsn, Rps29, H2-T23, Tecr, Rpl27a, Dgat2, C3, Aldoa, Cfd, Vcp, Retnla, LOC100505027, Gm8225, Bsg, Lgals9, Rps6-ps4, Fstl1,
Fxyd1, Irf7, Slc25a4, Ifi27, Mup2, Cst3, Thrsp, Rpl35a, Ahnak2, Des, Gm94, Mylpf, Gm4076, E430024C06RIK, Myh4, Myl1, Cdo1, Cyp2e1, Nedd4, Ly6c1, Asprv1, Npc2, Hspb6, Lum, Fasn,
Wfdc17, Laptm4a, Apoe, Scd2, Itm2b, Gabarap, Rpl10, Fn1, Dstn, Lpl, AY036118, Gm16374, Atp5f1b, Eef1a2, Fabp4, Myoz1, Rpl14-ps1, Itpr3, LOC100048884, Krt10, Gm12481, Pltp, Ly6d, Gbp10, Tcl1b3,
Gm8267, Ifitm3, Ctss, Igfbp5, Eef2, Htra1, Irgm2, Chpt1, Krt1, Anxa8, Sfi1, Ctsl, Actg1, Actb, Ctsk, Hexa, Dpt, Krt18, Dcn, Ly6e, Ctsd, Tcn2, Me1, Myl6, Lyz1,
Timp2, Enpep, Rps2, Gapdh, Igtp, Rplp0, B2m, Selenop, Folr2, Acta1, Oas1a, Serpinf1, Rpl7, Rnaset2a, Baiap2l1, Rpl18, Adipoq, Kplce, Txnip, Oaz1-ps, Tpm1, Rpl31-ps12, Fbn1, Rpl17-ps9, Ubb-ps,
Cd82, Itm2a, C1s1, Gpx3, Atp2a1, Mup7, Rnase4, Gpx4, F13a1, Ttn, Trappc6b, Pygm, Cyp2f2, Retn, Iigp1, LOC100503721, Atp5mj, Ly86, Dsp, Aplp2, Ryr1, H2-L, Serinc3, LOC100048552, Oaz1,
Csf1r, Serping1, C1qa, Lyz2, Ccl8, Rabac1, Anxa5, Scd1, Rpl31-ps17, A430108E01RIK

Down-regulated or lower (389):
Krtap6-3, Ndufa2, Fau, Uba52, Ndufa6, Krt16, Glo1, Ivl, Gm10268, Igfbp3, Rpl39, Txn1, Hacd2, Gstm5, Polr2l, Hp, Pnpla3, Nop10, Krtap7-1, Atp5f1e, Rpl27, Gm10709, Gdpd3, Far2, Lypd3,
H2-Eb1, Fa2h, Psme1, Abracl, Ccl27al, Krtap14, Krt34, Cisd1, H2-Q6, Fabp5, Dek, Fndc9, Cd52, Susd2, H2-Ab1, Ran, Cxcl9, Krtap6-1, Rpl37a, S100a6, Col3a1, Arpc3, Atp6v1g1, Hnrnpul1, Phkb,
Mt2, Krtap21-1, Cnfn, Krtap2-4, Crip1, Rarres1, Krt17, Rpl13a, Stfa3, Eif3g, Secisbp2l, Dynlrb1, Rplp2, Fcgbp, Ywhah, Adtrp, Krtap11-1, Atp6v1d, H2-Aa, Rps20, Nhp2, GM3601, Efemp1, Snrpd2, Ndufs6,
Ppib, Aldh3a1, Gm6756, Lypd5, Cebpb, Fam25a, Defb6, Hadh, Krt81, Msmo1, Ugt1a10, Hal, Psapl1, Tppp3, Vti1b, Hexb, Afdn, Mki67, S100a9, Serpinb11, Serpinb5, Myot, Romo1, Cers4, Alad,
Atp5po, Rps27rt, Krtap15-1, Tmem45a, Psmb4, Gm5526, C1qbp, Nnat, Krtap6-7, Rps16-ps2, Bcap31, Lratd1, Gm3150, Serpinb2, Mgll, Acer1, Coxfa4, Elovl5, Anxa1, Mdh2, Hsd17b12, Krtap4-1, Pkp1, Tpm4, Cox5b,
KRTAP16-6, Pinlyp, BC023105, Serpinb7, Ndufa13, Cxcl2, H2az1, Atp12a, Tmprss13, Rpl22l1, Cox6b1, Rps15, Lmod2, Tma7, Mreg, Smpdl3a, Kdelr1, Calm1, Prdx1, Gde1, Sprr2h, Krt33b, Rpl23a, Lce1i, S100a16,
Stmn1, Sprr2a1, Rbm3, Hmgn2-ps1, Gm6788, Egr1, Krtap19-5, Lrrc58, Eif3c, Ifit1bl1, Rpl18a, Rps8, Srgn, Krt25, Mylk4, Lce1b, Rps10, Rpl23, Oat, Rps11, Pycard, Cstb, Cox7a2, Krt6a,
Arhgdib, Naa20, Eppk1, Urah, Uqcrb, Csrp3, Rpl19, Pdk4, Lmna, Ndufb5, Rpl10a, Hspb1, Calml3, Lgalsl, Mrfap1, GM19420, Ndufa3, Rpl24, Gm11847, Lce1h, Rps18-ps6, Rps27l, Eif2s3x, Tbcb, Ms4a4d,
Psors1c2, Tchh, Krtap4-6, Ywhab, Scel, Fos, Sec61g, Krt6b, Krt33a, Bag1, Clca2, Mustn1, Rpl26, Ndufa1, Mettl9, Nme2, Krtdap, Gm9790, Cfl1, Sh3bgrl3, Krtap4-7, Psmc4, Gm10335, Sumo1, Rps17,
Rps19, Rps6, Hmgcs1, H2ac23, Acsl5, Sprr5, Cox6a1, Ptges3, Vbp1, Naca, Cryab, Capza1, Pdzk1ip1, Moxd1, Kprp, Serpinb6a, Ear2, Snrpe, Sprr1b, Pcna, Epcam, Atp6ap2, Tpi1, Lce1c, Elovl4,
Tmem45b, Mpeg1, H2-K1, Lgals7, Krtap6-5, Eif3i, Hspa8, Fgfbp1, Hnrnpa2b1, Tmem234, Pof1b, Ifit1, Atp6v0d1, Cpe, Ivns1abp, Tomm6, Mid1ip1, Cd24a, Tyrobp, Cdh1, Emc3, Hopx, Klk7, Alyref2, Alox12e,
Atp5pf, Fxyd3, Rpl36, Ppp2r1a, Myh1, Pcolce, Rpl35, S100a4, Psmb2, LOC100044627, Rbm7, Spink5, Dhcr24, Mx1, Ptma, Lgals1, Sprr1a, Krtap22-2, Hrnr, Krtap9-20, Krt86, Qdpr, Krt31, Gltp, Perp,
H3f5, BC100530, Krtap1-5, Lhpp, Rpl32, Krt27, Serpinb6e, Neu2, Taf9-ps, Actr3, Actc1, Prr9, Rpl38, Clic3, Sgk1, Krtap4-16, Cct2, Sdr16c6, Rps12, Serpina3n, Ldhb, Tprg1l, Psma6, Krt85, Cldn23,
Elovl3, Krt5, Dapl1, Krt79, LOC630855, Idi1, Rps27a, Fth1, Il18, Ccdc80, Hint1, Cd207, H2-Q7, Xdh, Lgals3, Rbbp7, Gjb2, Tmem230, Plbd1, Skint10, Cdsn, Adh1, S100a10, Tacstd2, Krt14,
Krtap19-3, Rab9, Pfn1, Rpl28, Csta1, Ybx3, Csnk2b, Gdi2, B230214O09Rik, Rpl36al, Ier3, Ndufa9, Krtap19-9b, Crip2, Rpl14, Cox5a, Rps28, Cxcl10, Ear12, Sar1b, Krtap8-1, Krt71, LOC100504949, Rpl4, Rdh9,
Gja1, Pebp1, Dhx15, Rpl36a, GM20253, Gm13430, Hadha, Cst6, Xaf1, Krt15, Gm10269, Elovl6, S100a8, Rpl41, Tuba1b
